# Integrin Cell-Mediated Peripheral Tolerance GSE111791 1

Organism: Mus musculus
Source: Enrichr library RNAseq Automatic GEO Signatures Mouse
Set type: genes differentially expressed between conditions of a GEO RNA-seq study

Up-regulated or higher (250):
5031439G07Rik, Acod1, Acvrl1, Adcy6, Adgrg6, Adgrg7, Adgrl4, Adrb2, Aldh2, Alox15, Angpt1, Anxa1, Apobr, Arap3, Atf3, Atp8b4, B3galnt1, Bcl11a, Bhlha15, Blk, Blnk, Btk, C5ar1, Cacna1e, Cacna2d2,
Cbfa2t3, Ccl3, Ccl4, Ccl6, Ccl9, Ccnb1ip1, Ccnd1, Ccr1, Ccr1l1, Cd177, Cd209d, Cd74, Cd79a, Cdc25b, Cdh1, Ceacam1, Celsr3, Chi3l1, Clec10a, Clec4d, Clec7a, Col18a1, Cox6a2, Cpne4, Csf2rb,
Csf2rb2, Csf3r, Csrnp1, Ctsh, Ctsl, Cyp4f18, Dennd3, Dennd5b, Dok3, Edaradd, Egr1, Ern1, Fcer1a, Fes, Fgd2, Fgr, Flt3, Fn1, Ftl1, Gab2, Gadd45a, Gas7, Gata2, Gga2, Gm11735,
Gm12138, GM14548, Gm15459, Gm3375, Gm43392, Gm4366, Gm5828, Gm6916, Gm7224, Gm7658, Gm8810, Gsn, Gtf2ird1, H1f2, H2-Aa, H2-Ab1, H2-DMb1, H2-Eb1, H2-T10, H2-T11-ps, H2-T3, Haao, Hhex, Homer3, Hpse,
Ier2, Ier3, Ifi202b, Ifi203-ps, Ifi204, Ifi211, Ifitm1, Ighm, Ighv1-20, Ighv1-36, Ighv1-74, Ighv14-3, Ighv4-1, Ighv5-12, Igkv1-99, Igkv10-96, Igkv11-125, Igkv15-103, Igkv2-109, Igkv2-112, Igkv4-86, Igkv8-27, Iglc1, Iglc2, Iglc3,
Iglv1, Iglv2, Il1b, Il6, Irf1, Irf5, Irf8, Irs2, Itga2b, Itgam, Itgb2l, Jhy, Kctd12, Kif26b, Klrb1b, Lcn2, Lgals3, Lilra6, Lilrb4b, Lox, Lrp5, Lrrk1, Ly6d, Lyn, Lyz2,
Mafk, Mcemp1, Mef2c, Mindy1, Mmp9, Mpl, Ms4a6d, Myadm, Mycn, Nacc2, Napsa, Ncf2, Ndufa12-ps, Nedd4, Nfam1, Nkg7, Nlrp3, Nrros, Ntn4, Nuak2, Nxpe1-ps, Olfm1, P2ry6, Pbx1, Pi16,
Pik3ap1, Pik3r5, Pik3r6, Pirb, Plac8, Plaur, Plcg2, Pld4, Plekhg3, Plekho1, Pou2af1, Ppfia4, Prdx6, Prss50, Ptgs2, Ptpn14, Rasa4, Rasgrp3, Rbpj-ps3, Reln, Retnlg, Rgcc, Rhbdf2, Rhob, Rassf4,
Zfp36, Rogdi, RP23-313J14.7, Rpl3-ps1, Rpl36, Rps3a2, Rps3a3, Scart1, Selenon, Sertad1, Siglecf, Slamf7, Slc25a25, Slc49a3, Lat2, Slfn4, Snx8, Spns3, Spry2, St6galnac1, St6galnac2, Stxbp1, Syk, Syne2, Syvn1,
Tbc1d8, Tcf4, Tdg-ps2, Thbs1, Themis2, Tlr9, Tm6sf1, Tnfrsf17, Traf4, Trip10, Tubb2a, Tyrobp, Ubc, Ube2s, Unc93b1, Usp44, Vipr1, Vldlr, Wdfy4, Wfdc21, Zc3h12a, Zfand2a, Zfp516, Zfp521, Zfp629

Down-regulated or lower (249):
Yipf6, Parp9, Zfp943, Tasp1, Brcc3, Crbn, Srsf1, Gm8108, Syp, Zfp992, Lpxn, Zfp160, Tigit, Smpdl3a, Tle1, Ifit1, Cibar1, Eea1, Churc1, Bcl2, Crebzf, Pde11a, Nxpe3, Mtx3, Gm3636,
Lipo3, Zfp945, Msantd4, Eps8l1, Nrp1, Slc35g1, Hnrnpa0, Wls, Arl14ep, Rprd1a, Gm4631, Tnfsf8, Cbx3, Gng2, Izumo1r, Abhd14b, Gnpda2, Ifit3, Lclat1, Fam111a, Ncoa7, Zfp207, Lpar6, Maf, Gm15446,
Gm20939, Prps2, Gucy1a1, Slc25a40, Derl2, Ifi208, Zfp948, Matn2, Dcp2, Dhx36, Icos, Smim10l2a, Trim59, Oxr1, Tm9sf3, 1600012H06Rik, Zfp125, Trim34a, Lztfl1, Nphs1, Twsg1, Ncmap, Iigp1, Mdfic, Myo3b,
Cnrip1, Fam3c, Naa30, Fgf2, AW146154, Trbv26, Cept1, Zfp763, Dtx4, Bmp7, Zfp322a, Gpm6b, Gimap7, Hacd3, Socs4, Mpp7, Nt5e, D3Ertd751e, Gimap8, Strn3, Socs1, Gm3558, Zbtb1, Tox2, Pdcd1,
Slfn1, Gm8369, Ifit1bl1, Jrkl, D630039A03Rik, Fpgt, Oas1b, Zfp984, Cep15, Tox, Trim5, Prex2, Erap1, Ttc14, Decr1, Zfp268, Zbtb6, Smarcad1, Trim12c, Capn3, Rragd, Zbtb26, Slc7a10, Stk39, Acsl4,
Tnfrsf9, Cd83, Spopl, Mmd, Ccng1, Tmtc4, Syt11, 1600014C10Rik, Art2b, Chmp1b2, Zfp938, Zfp994, Pnisr, Stat4, Gucy1b1, Akap19, Gnal, Dnah7a, Itgav, Dync1li2, Rpl27, Riox2, mt-Nd3, Ccnd2, Sacm1l,
Sp6, Dcun1d4, Gm12250, Uri1, Fam117b, Rundc3b, Rnmt, Ccdc50, Gpr34, Zfp748, Mplkip, Pcmtd2, Stard4, Irgm2, Zfp433, Trim30d, Rpl12, Arpc5l, Tmem260, Sh3bgrl, Tiam1, Tbc1d4, Phf11a, Tnfrsf8, Rbm45,
Il2ra, Nrn1, Trbv3, Slc15a2, Vwa5a, Hif1a, ADSS, Tmem168, Arrdc4, Tnfrsf4, Zfp870, Fam124b, Ubash3b, Slamf6, Mgst2, She, Katnbl1, Zfp157, Sgpp1, Rab8b, Tardbp, Gmfb, Ube2q2, 6430571L13Rik, Tnfsf10,
Zranb2, Abcb7, Tnfsf11, Efr3a, Penk, Rbpj, Ireb2, Ptger2, Pdcd4, Tmem254, Ifit2, Lactb2, Rcn1, Luc7l3, Sgcb, Samtor, Abcb1a, Exosc8, Pdcd1lg2, Itgae, Rsl1, Tmem106b, Pnma8c, Dsel, Rtp4,
Cd200r1, Guf1, Ifih1, Gm3667, Vps54, Zfp947, Cxcr5, Ifi47, Ppig, Lrif1, Apobec3, Gm4841, Trp53inp1, Gm16867, Shprh, Cd200, Cbx6, Tasor, Prpf40a, Ms4a6b, Zfc3h1, Atp6v0d2, Camk2d, Rest

Study: GSE111791
